Organism: Homo sapiens
Source: Enrichr library Sciplex Drug Perturbation Signatures 2025
Set type: genes differentially expressed after treatment with a drug or compound
Resource: https://jaspar.elixir.no/

Up-regulated or higher (499):
KIF18A, STAU2, ARID4B, NSD3, ARPC3, SH3GL3, IQGAP1, ABL1, RFX2, RHEB, BCAS3, TXNRD1, MCEE, NCALD, SART3, ATG10, CDH12, MTOR, STAT5B, AGO3, CREM, PTPN1, USO1, PGK1, ITGB3BP,
TCF12, FANCI, SLC7A5, SON, KATNAL1, STRBP, CFAP70, RAB2A, SRSF11, MRRF, EXOC1, PRKCB, AASDHPPT, ARHGAP18, ACSS2, BSG, GLG1, CHD9, PSMC6, APTX, RAP1A, SMARCB1, XRCC6, HNRNPH1, DRC8,
EPB41, RPL31, ACTR3C, LATS1, SGMS1, PIP5K1A, KLHDC10, PPIG, EXOC6, GDNF, GBE1, SORT1, RRM1, STK24, UBE2E3, ANKRD11, TPRN, RTF2, RNF138, GAPDH, NUP210, AFF4, CHPF, MED15, ANK3,
UROS, HNRNPD, ENPP3, HIBADH, SOCS2, QSOX1, RNF168, PPP5C, MARCHF7, SUMF2, GDA, ZDHHC14, IMMP2L, CNOT6L, POLK, STX8, PDLIM7, GNB1, CDK19, WWP2, VWA8, GGA1, FAM89A, TBL1X, MYO1D,
BCR, CDK5RAP1, DGCR2, TAF15, DOCK9, MAGT1, TMEM50A, PARVB, DLG5, EIF4ENIF1, RRAD, PPP6R3, ATP1B3, GSTP1, SEM1, DAND5, MAPRE2, ADAMTS14, ZBTB4, LCOR, PDCD7, ADNP, BTBD7, ATP11A, HBG1,
RAB10, PHF21A, TTC27, GTF2I, SUPT3H, RAB27A, MKNK1, NFATC3, LUC7L, TXNDC12, CCM2, TOMM20, SMAD5, UBR2, ZMYM4, SUSD1, PIGB, AIG1, UBE3C, IPO9, INTS2, TTLL10, AKAP9, LAPTM4B, CMC4,
ZMPSTE24, SLC37A3, RAI14, IARS1, MRPS15, SULF2, RUNX1, BCLAF1, RPL36A, VPS8, HMOX2, LCMT1, BAIAP2L1, MYADM, PHF3, QTMAN, WDR70, ARID1B, UBAC2, ZRANB3, NMU, PARN, NDFIP2, RBL1, ERBB4,
KLHL42, ESYT2, TMEM41B, ARAP3, NCAPG2, SOD1, SMG1, FOXP1, DESI2, PUM1, CLSTN1, POTEF, YDJC, TPI1, KMT2C, FNBP1, TTL, ZMYM2, SLC44A5, EGFL7, PCYOX1, PRKCA, SLC25A12, CAMKMT, SND1,
HILPDA, FHIT, MBTD1, DNM1L, RIPOR3, EVI5, PMEPA1, CNOT10, HAUS2, MED13L, TWSG1, YEATS2, ADH5, NIPA1, FNDC3B, EPB41L2, DCAF16, R3HCC1L, SYNJ2, ERBIN, CUL1, FCHSD2, ST3GAL3, GNGT1, RPL29,
FOXRED1, ALKBH1, KRIT1, RORA, IMMP1L, RBMX, KPNA6, NPM1, MACF1, SNRPA1, VPS41, ATXN2L, DENND1A, BICD1, TMED9, TUBGCP4, PPP1R9B, ANAPC10, GTF2IRD1, KLHL22, DDX1, UBAP2, FAM178B, TM2D1, MTF2,
TMEM108, IGF2BP1, NUCB1, SIL1, RSRP1, SFTPA2, PKN3, P2RX1, ARID2, BLM, METAP2, MTA3, PLOD3, WWOX, DPP8, ARID3A, SRSF4, SPOP, STX6, PFKFB4, ENO1, RPL32, FAM193B, CENPK, RSF1,
KCNQ5, DOT1L, UBC, COMMD1, MTDH, NAMPT, LUC7L3, PSMD4, SMYD3, TP53, RERE, TMEM59, STYXL1, HIVEP1, CNOT2, POLR1B, CPPED1, PHF19, S100PBP, SAE1, LNPK, CARD11, UNC13D, DGCR8, RPL11,
PDE3B, XPO1, TOP6BL, NUDCD3, ZFX, QRICH1, AMN1, RANBP2, AZIN2, EPS15, HDLBP, PPP1R10, POLA2, SPPL2B, BPTF, ANXA11, SNW1, AHCYL1, RTF1, RAD54L, BRINP3, ZCCHC7, SLC11A2, DIS3L2, ST3GAL5,
UBE3A, CCNF, MAP4K3, MAP4, SCLT1, BLTP2, KDM4C, SLC7A1, FAM13A, RNF111, AKR7A2, ARL15, XPO7, CLIP2, ASCC2, TNK2, ASH2L, BMS1, MARCHF6, TGFB1, STXBP1, NRF1, PTK2, MYO1F, ZNF652,
RNF215, MYO3B, PPP1CB, WDR44, ZC3H7A, CYREN, PHF13, PSMB7, ENOSF1, TET1, SNX6, RBM14-RBM4, PRKRIP1, GMPS, PTGES2, ZNF496, WDR13, MELK, TECPR1, DNAJB6, TBC1D32, MPHOSPH8, LEPROT, TRNAU1AP, ZNF160,
SERPINB6, ST8SIA6, DNAH14, RNF19A, GIT2, SCAF11, ZNF586, SPIDR, CRPPA, TMEM117, IGF2BP3, RABL6, GMPR, SPG7, HSPG2, THADA, SEC24D, ZNF81, MLLT10, MAP4K5, BTAF1, OXSR1, DYNC2I1, IKZF1, LAPTM5,
BCL2L13, ZRANB2, CLASP2, PPP4R2, ESYT1, CMIP, PRAG1, NSD2, CBL, CHD6, FAF2, SKIC3, GOLGA2, MED28, NT5C2, TEAD1, NCAPD3, TMED3, EMC3, ATXN2, LMBR1, MYO16, EIF4B, THRB, ATG7,
GABRE, SEPTIN6, WIPI1, ZNF148, GNAS, CUX1, NCOA2, PHLPP1, CHEK2, ADD2, SNAP23, ARCN1, EIF2S1, PCSK6, RAB11FIP1, N4BP2, AK4, SMARCAD1, ZKSCAN1, DNPEP, ZBTB35, BRCA1, ZFR, SNRNP200, KIFBP,
TNRC18, TYW1, CDK5RAP2, STRN3, AVL9, TCAIM, MATR3, ABCC1, COPA, GLIS3, NRDC, ILRUN, MUSK, DCAF7, CNDP2, RBM15, PSPH, OGA, KCNMB3, SLC25A25, FAM135A, PTH2R, INTS1, RC3H1, DENND5A,
KIF13A, HAT1, MTHFD1, ELF2, MBOAT2, OSBPL5, PITPNA, WASF2, TOX4, UBE2E1, WASL, CXXC5, CREBBP, ABCC5, ATM, SLC25A13, MON2, SEC24B, TRIM27, ITGA5, MGRN1, SMIM44, AKR1A1, CFDP1

Down-regulated or lower (498):
FOXO3, AQR, RASA2, UBE4B, TFCP2, INO80D, RPN1, PRKX, ACAP2, RABGAP1L, PICALM, MED27, BAZ1B, VIM, BCOR, KIF1B, RNGTT, MCM7, EIF4G3, RPL35A, CTR9, NR2C2, CEP85, ASCC3, NDUFA10,
MECP2, SRPK2, CCDC91, TERF2, CTSD, CKAP5, SERBP1, ASCC1, RFX3, MAP2K1, FBXO28, XPR1, SLC2A3, SBF2, ARID1A, MYO19, DHX30, ATAD5, UBR5, MIA3, ASPM, PTRH2, SLC6A6, YWHAZ, DENND4C,
ZFAND6, GCLM, RNF157, BOD1L1, RIOK3, TJP1, AAK1, MPZL1, RPLP0, KCMF1, VPS51, PHACTR2, CTSC, MDM2, TASOR2, CLSPN, KNL1, PARD3B, CHLSN, NDC80, GSE1, SLC39A10, ADGRV1, UBR1, LSM5,
PPP2R5E, HBG2, CDC25C, DNAJC2, SCFD1, CDCA8, HNRNPF, NCOA1, SREK1, RBBP4, EVL, PRPF40A, SAMSN1, PRKDC, PPP4R3B, TET3, PABPC1, TNRC6C, CHKA, HYCC2, SMAD3, CCDC57, CDC37, RAI1, COA7,
EPHB6, HNRNPR, TNPO2, CALN1, SCN9A, PI4KA, ELAVL1, RPS15, KTN1, HADHA, TRAPPC9, UBE2Z, DCHS2, TPR, RSRC1, EIF3E, MORC2, LARP4, LBR, GTF2E2, PSEN1, BHLHE40, OCIAD1, RPL15, MGA,
STON2, VPS13B, DHX29, NFKB1, FAM168A, CD2AP, HERC1, PTPN2, LIMA1, CDC42SE2, SLC39A11, DSTYK, LSM14A, RBM33, CRADD, PITPNB, NAA15, ATP5MF, PHB2, BZW2, PLIN4, LPIN2, SPG11, INO80, PRPF6,
TANGO6, AGAP1, EPRS1, USP25, SLCO2B1, NDC1, RRP12, NR3C1, TAOK1, KHDRBS1, NBEAL1, NVL, PHIP, EIF4G1, SOAT1, RPL18, ACSM3, SPATA17, PPIL2, BRAF, CDK6, PDE8A, SETD2, GATAD2A, MKI67,
FOXJ3, TNPO3, POU2F1, GOLPH3, USP32, SUSD6, ZNF800, STAT5A, B2M, DDX17, UGGT1, BCL2L2-PABPN1, LRRFIP1, CLINT1, GPC5, FTL, ATP11B, ATP13A3, ARHGAP24, CENPF, PLEKHA5, SCMH1, PPP1R8, MAST2, FTH1,
INSIG1, AKIRIN1, TXNDC11, TRMU, TIAM2, ZFPM2, CHD4, MPHOSPH9, NOL9, MAPK6, DYNC1H1, ADGRB3, CSNK1D, CNKSR3, STXBP5, RACK1, PPM1E, KIAA0319L, DSG2, GAPVD1, ARHGAP12, FAF1, TNFRSF10A, NF1, UBTF,
UBE2L3, CPEB3, MLH1, HDAC1, TAF1, WDR45, COTL1, STIL, FRRS1, KCTD11, TMEM131L, ANKRD12, CPED1, MOB1B, UBA2, CR1L, THOC2, GALNT2, MTERF1, COLGALT2, ADAM10, ZNF592, NFIA, TAC4, KDM4B,
TPM3, GGA2, SLC16A1, RPL19, SPTLC2, SPIRE1, GART, UBA6, CEP350, PHACTR4, UBN1, DNAJC1, CS, SUPT6H, RBM3, RPS11, ZNRF1, H2AC6, FUBP3, PBRM1, BAZ2B, UGCG, NCAM2, UBE2O, ALDH1A2,
PARD3, TOP2A, NUCKS1, CARS1, NEK1, ECI1, FXR1, WDFY2, FBXO46, ETFA, AUH, ZMYND8, PDE7A, DCTN4, USP7, MKNK2, PHTF1, RPL6, KDM5B, DDX6, CDC42BPA, RAB6A, ATAD3B, BRD2, MTHFD2L,
VPS72, GON4L, CTPS1, RPRD2, ANXA2, VPS35, RPS16, EEF2, SCAI, CLASP1, SCARB1, CENPC, LRP5, ARHGAP6, RTN3, USP24, ZFAND3, MEGF9, HNRNPAB, UBE2R2, RELN, SCD, ZNF451, RPS8, WWC2,
TAF3, EIF2B3, TMEM39B, ACTN4, AHCTF1, WDR33, SEC13, VHL, HNRNPU, SNRPD2, UBE2G1, SUGP2, METTL2A, GATAD2B, UBE2H, PARPBP, MARK3, UBN2, HEATR1, CFAP161, GPHRA, ZEB2, PRDX5, MZT2B, EFTUD2,
NFAT5, MTR, NSMAF, GOLGA8B, UBR4, SEC11A, STMN1, ZNF106, HIP1, NCOA3, TMEM245, RPS6KC1, CCDC12, SLC25A21, SFPQ, VTA1, ZNF562, HIC2, ACTN1, HMGN1, ACLY, STX7, SLC25A16, CERT1, PDIA3,
SYAP1, APRT, NLK, ASAP1, CHST11, ANKRD27, IL23R, POLR1A, RAP1B, PITX1, SMARCC1, SLC7A11, STK26, ITSN2, SELENOI, THEM4, CD44, CDC16, RPAP2, POLR2E, F2RL3, EIF1, PDPR, B4GALT5, BRD4,
MLXIP, ICA1, EMP3, TRAPPC8, ZNF207, ANTXR2, POT1, PIGM, CTNNB1, OGFOD3, PCSK7, TAF2, NDFIP1, ETF1, TRPS1, MRPL13, PSME4, VPS13D, HELZ, RUBCN, GTPBP4, PTPRC, ARHGAP15, FANCC, AP2B1,
MEIS2, XRCC5, CRKL, COA1, USP14, TTBK2, JARID2, PIAS1, SMARCA4, PRRC2C, TNIK, KIF14, STRIP2, ATP5F1E, RAD21, SCFD2, PNPT1, DNAJC8, CEP85L, CPSF6, RPL34, NCKAP1, CALR, H2BC8, RPL23A,
NSMCE2, RYR1, PIGN, ABCA7, TRAP1, IGF2BP2, DNASE1, THSD4, CEP192, TBC1D15, H2BC11, CCNY, DIAPH1, LIN9, ATP1A4, CASP8AP2, FAM193A, FUBP1, ARHGEF11, PTBP3, RASSF3, BDP1, HS3ST3A1, PCBP2, HDGF,
ARIH2, PPHLN1, FBXW11, KIF2C, TTC7B, TSC22D2, ATF6, LARP1, UBP1, RHAG, PTPRA, CYRIB, EIF4G2, MSI2, ARMC8, HSP90AA1, PAICS, PACSIN2, LONP2, RUFY1, TRIM37, CSNK1A1, RCSD1

Set: K562 SELISISTAT 100NM 24H
